Gene list: BRD-K63068307_ZSTK-474_HA1E_24_h_3.33_um
Species: Homo sapiens
Database: Harmonizome dataset LINCS L1000 CMAP Signatures of Differentially Expressed Genes for Small Molecules
Set type: small molecule perturbation
Association: gene-small molecule associations by differential expression of gene following small molecule perturbation
Measurement: gene expression by L1000 assay

Increased expression (132):
- 1060P11.3
- CD55 (CD55 molecule (Cromer blood group))
- CDH11 (cadherin 11)
- HSD17B11 (hydroxysteroid 17-beta dehydrogenase 11)
- HSD17B2 (hydroxysteroid 17-beta dehydrogenase 2)
- IRS2 (insulin receptor substrate 2)
- CIAO3 (cytosolic iron-sulfur assembly component 3)
- TFAP2A (transcription factor AP-2 alpha)
- GARRE1 (granule associated Rac and RHOG effector 1)
- ADGRG6 (adhesion G protein-coupled receptor G6)
- ARID5B (AT-rich interaction domain 5B)
- ETHE1 (ETHE1 persulfide dioxygenase)
- LOC100272216
- PTPRE (protein tyrosine phosphatase receptor type E)
- SLC35E2B (solute carrier family 35 member E2B)
- KLF11 (KLF transcription factor 11)
- SPG11 (SPG11 vesicle trafficking associated, spatacsin)
- DUSP6 (dual specificity phosphatase 6)
- CEMIP (cell migration inducing hyaluronidase 1)
- VAT1 (vesicle amine transport 1)
- BCL11A (BCL11 transcription factor A)
- KLF2 (KLF transcription factor 2)
- EZH1 (enhancer of zeste 1 polycomb repressive complex 2 subunit)
- BGN (biglycan)
- MMP11 (matrix metallopeptidase 11)
- C2CD2 (C2 calcium dependent domain containing 2)
- GNA15 (G protein subunit alpha 15)
- DACT1 (dishevelled binding antagonist of beta catenin 1)
- TMSB15A (thymosin beta 15A)
- MDK (midkine)
- ANKRD36B (ankyrin repeat domain 36B)
- ZNF423 (zinc finger protein 423)
- PRKAR2B (protein kinase cAMP-dependent type II regulatory subunit beta)
- ID3 (inhibitor of DNA binding 3)
- PGLS (6-phosphogluconolactonase)
- ARL4C (ARF like GTPase 4C)
- RTN2 (reticulon 2)
- WDR19 (WD repeat domain 19)
- ITGBL1 (integrin subunit beta like 1)
- CREBL2 (cAMP responsive element binding protein like 2)
- COL5A2 (collagen type V alpha 2 chain)
- N4BP2L1 (NEDD4 binding protein 2 like 1)
- SLC38A2 (solute carrier family 38 member 2)
- NOP53 (NOP53 ribosome biogenesis factor)
- MMRN1 (multimerin 1)
- LIMCH1 (LIM and calponin homology domains 1)
- FPR1 (formyl peptide receptor 1)
- HTRA1 (HtrA serine peptidase 1)
- RHOB (ras homolog family member B)
- FAP (fibroblast activation protein alpha)
- TNFRSF1A (TNF receptor superfamily member 1A)
- FOXO4 (forkhead box O4)
- ANGPTL2 (angiopoietin like 2)
- C14orf132 (chromosome 14 open reading frame 132)
- SULF1 (sulfatase 1)
- FCER1G (Fc epsilon receptor Ig)
- CDK14 (cyclin dependent kinase 14)
- SYNE2 (spectrin repeat containing nuclear envelope protein 2)
- KRT19 (keratin 19)
- IFI16 (interferon gamma inducible protein 16)
- FOXG1 (forkhead box G1)
- MMP1 (matrix metallopeptidase 1)
- F2R (coagulation factor II thrombin receptor)
- YPEL1 (yippee like 1)
- ADD3 (adducin 3)
- HAUS4 (HAUS augmin like complex subunit 4)
- GSDMB (gasdermin B)
- CRYBG1 (crystallin beta-gamma domain containing 1)
- SLC25A6 (solute carrier family 25 member 6)
- HGSNAT (heparan-alpha-glucosaminide N-acetyltransferase)
- TSPAN5 (tetraspanin 5)
- DSP (desmoplakin)
- CDKN1A (cyclin dependent kinase inhibitor 1A)
- PXDN (peroxidasin)
- CEBPD (CCAAT enhancer binding protein delta)
- H1-10 (H1.10 linker histone)
- LDLRAD4 (low density lipoprotein receptor class A domain containing 4)
- HMGB3 (high mobility group box 3)
- VCAN (versican)
- JUP (junction plakoglobin)
- OSBPL1A (oxysterol binding protein like 1A)
- PLSCR4 (phospholipid scramblase 4)
- GNG11 (G protein subunit gamma 11)
- CTSK (cathepsin K)
- MARCKSL1 (MARCKS like 1)
- PGGHG (protein-glucosylgalactosylhydroxylysine glucosidase)
- SOX4 (SRY-box transcription factor 4)
- HNMT (histamine N-methyltransferase)
- CDKN1B (cyclin dependent kinase inhibitor 1B)
- JOSD1 (Josephin domain containing 1)
- SFRP4 (secreted frizzled related protein 4)
- CHI3L1 (chitinase 3 like 1)
- HSPA2 (heat shock protein family A (Hsp70) member 2)
- FABP4 (fatty acid binding protein 4)
- HBP1 (HMG-box transcription factor 1)
- H3-3B (H3.3 histone B)
- TMSB15B (thymosin beta 15B)
- CCNG2 (cyclin G2)
- MAFF (MAF bZIP transcription factor F)
- IFNGR2 (interferon gamma receptor 2)
- ATP9A (ATPase phospholipid transporting 9A)
- CDK19 (cyclin dependent kinase 19)
- SPSB3 (splA/ryanodine receptor domain and SOCS box containing 3)
- PLAU (plasminogen activator, urokinase)
- DEPP1 (DEPP autophagy regulator 1)
- KLHL24 (kelch like family member 24)
- FCGRT (Fc gamma receptor and transporter)
- MMP2 (matrix metallopeptidase 2)
- CD200 (CD200 molecule)
- TCEA2 (transcription elongation factor A2)
- PDE4B (phosphodiesterase 4B)
- ZNF22 (zinc finger protein 22)
- TGIF1 (TGFB induced factor homeobox 1)
- CXCR4 (C-X-C motif chemokine receptor 4)
- RALBP1 (ralA binding protein 1)
- IFNAR1 (interferon alpha and beta receptor subunit 1)
- RB1CC1 (RB1 inducible coiled-coil 1)
- ST18 (ST18 C2H2C-type zinc finger transcription factor)
- RNF130 (ring finger protein 130)
- CLIP3 (CAP-Gly domain containing linker protein 3)
- COL10A1 (collagen type X alpha 1 chain)
- HES1 (hes family bHLH transcription factor 1)
- MYC (MYC proto-oncogene, bHLH transcription factor)
- GADD45B (growth arrest and DNA damage inducible beta)
- AMOTL2 (angiomotin like 2)
- PROM1 (prominin 1)
- TCFL5 (transcription factor like 5)
- SWAP70 (switching B cell complex subunit SWAP70)
- INHBA (inhibin subunit beta A)
- CYTH1 (cytohesin 1)
- CLEC2B (C-type lectin domain family 2 member B)
- EDN1 (endothelin 1)

Decreased expression (103):
C1orf116, CCDC86, IGFBP3, PLOD1, ADGRG1, SRM, USP7, HIGD1A, PNP, PITRM1, GCLM, HSP90AB1, SERPINE2, CD58, SLC16A3, TSLIG3A, PTP4A1, SLC2A6, STC1, VDAC1, ICAM1, MOK, ASNS, RRS1, XPOT,
PSAT1, QPRT, SLC16A1, ABAT, P4HA2, GARS1, SUB1, CTSC, LGALS3, PNO1, PDIA3, FKBP11, RAD23B, TARS1, CCT2, SPAG4, HOMER2, FAM162A, SLC7A5, AK4, PGM1, NPY, ENO1, PAX8, EGF,
RDH11, ARG2, MARS1, RIOX2, PPP1R3C, INSIG1, CLU, GLRX2, SRPX, ATP6V1D, CAB39, DDIT4, DHCR24, SORD, SRPRB, PHGDH, HK1, SCARB1, HSPA5, TFRC, FKBP10, PGK1, CALU, LGALS3BP, IARS1,
HK2, GPD1L, GYG1, DLK1, YARS1, PGC, UCHL3, WARS1, CLDN18, SERPINA5, BAG2, PRDX6, ROBO1, DHCR7, ME1, CA12, FAH, GPC3, HSPH1, FABP5, PSMD14, SLC39A14, TRIM16, SFRP1, IRF4,
SLC39A8, BNIP3, PCOLCE2
